Gene set: trichostatin A-6932
Species: Homo sapiens
Database: Harmonizome dataset CMAP Signatures of Differentially Expressed Genes for Small Molecules
Set type: small molecule perturbation
Association: gene-small molecule associations by differential expression of gene following small molecule perturbation
Measurement: gene expression by microarray

Increased expression (100):
CYLD, MXI1, MXRA7, RUNDC3B, EFNB3, CCDC28A, ZNF10, FYN, CLGN, OTULINL, MMD, SLC17A7, CSRP2, WSB1, GFPT2, CORO1A, STON1, DLX2, KIF5C, DNAJC6, PRPH, RTN2, NPC1, RAB11FIP1, DPYSL4,
LYST, ZDHHC11, PKIA, MAPRE2, RGS2, CAVIN1, PIK3CD, HEY1, AKAP12, FSCN1, DNAJC12, TUFT1, GLS, BMP7, DHRS2, ELOVL4, GTF2B, MLF1, TXNIP, IGFBP3, KIF13B, AGFG2, ST3GAL5, VAMP1, PDE4A,
TUBB2A, ARHGAP45, GRK5, RGL1, SAT1, RAB40B, CYP46A1, CDKN2D, ACSBG1, SELENOP, NXPE3, GLRX, RIMS3, STXBP1, DYRK3, KIF21B, GARRE1, NAV2, DNAJB4, CHST12, WDR47, ZNF204P, NXN, PDE4DIP, TRAFD1,
EFNA3, SERPINI1, CRISPLD2, WIPI1, GEM, EPOR, NES, IFI6, CXADR, CYB5R1, ALDOC, ARMCX2, MAX, NEDD9, ULBP2, TMSB15A, DUSP10, LIMA1, SERPINB9, ZCCHC24, NEAT1, SH3GL3, AHNAK2, NME7, ACSF2

Decreased expression (100):
TSEN2, TSKU, ZNF692, RBM23, UBTF, CTCF, ZHX2, COIL, AP5S1, YJU2, TOE1, GPRC5C, RRS1, CDK5RAP2, TLCD3A, NRIP1, TRIB1, SREK1, INAVA, ZMIZ1, MSL1, RNF220, CXCL12, SRSF4, CBFA2T3,
ADRA2C, CDKN1B, PRR7, RABGGTA, PHLDA3, UNC50, NPY1R, DNAJC22, PRR15L, NFKB1, RASGRP1, MEPCE, FOXJ2, MLPH, SCAF8, UNKL, PMM2, CDC7, GATA3, AMIGO2, BCAR3, CBR3, KEAP1, KAT6B, NUAK1,
ERAL1, LTBR, NSD1, TMEM268, TRPS1, TRIB3, EGR3, MYC, ZMYM3, IRS1, NFIC, IRX5, ESRP2, CCND1, DKK1, ZIC1, KBTBD4, CTDSP1, NR2F2, ADNP, GABPB1, SETD1B, EIF2B5, BANP, GMEB2,
XBP1, FOXA1, VRK2, TNS3, EFNA1, STC2, FOXD1, PLK1, TRIM8, TRIM16, POLR3B, NCOA6, ACKR3, GRWD1, POGK, FJX1, MYD88, TGFB3, SMAD7, INHBB, ZBED5, DOLPP1, BRINP3, LMNB1, RPRD2
